Gene list: Albumin-Cre Ctl Klf15 Li-Ko GSE126762 1
Species: Mus musculus
Database: Enrichr library RNAseq Automatic GEO Signatures Mouse
Study: GSE126762
Set type: genes differentially expressed between conditions of a GEO RNA-seq study

Up-regulated or higher (250):
Lacc1, Acsl5, Atg7, Bsg, Rack1, H4c17, Prdx2, Aco2, Def8, Pik3ap1, Adcy6, Uqcrc1, Man2b1, Hmgcr, Ndufs3, Erbb4, Rpl41, Cox5b, Cryl1, Nhlrc2, Rpp25l, Plce1, Arfgap2, Nlrp6, Tmem86b,
Pdcd6, Cfap54, Amdhd1, Tor1b, Mfge8, Ndufa2, Rab17, Ndufv1, Tnfrsf12a, Iah1, Pla2g12b, Sh3bp5l, Capn10, Sdhd, Rdh16, Akr1a1, Slc25a10, Gm7666, Apom, Slc35e2, Cnp, Pmm2, Neu1, Spryd4, Rpl9,
Rpl10a, Tomm40l, Acot13, Park7, Hfe, Ppia, Soat2, Atp5me, Rpl13, Fbxw9, Cyp21a2-ps, Fbp1, Eps8l2, Sdhc, Atp5mf, Hmga1, Tuba1b, Nptx1, Atp6v0d2, Ndufa9, Slc6a8, Ciapin1, Atp5mc1, Tm4sf4, Gusb,
Cryz, Nit2, Wfdc2, Smpdl3b, Inca1, Fcgrt, Dlat, Ndufa7, Miga2, Smoc2, Phyhd1, Uqcr11, Ctsf, Aprt, Fras1, Bap1, Hoga1, Fh1, Cdc42ep1, Mrpl53, Uqcr10, Dnajc22, Pcyt1a, Rpl12, Rasl10b,
AC152063.15, Ces1g, Rpl37, Tmem205, Plin2, Gypc, Dhfr, Aspg, Dgkq, Dusp14, Coq9, Nudt16l1, Isoc2b, Serhl, Mgat1, Mmd2, Cox7a2, Hsd17b13, Gpam, Atox1, Gstt2, Rps7, Yif1a, Atp5f1b, Pkdcc,
Pnpo, Umps, Ctsa, Gnpat, Fars2, Mrpl28, Grhpr, Gstm3, Rpl27, Uba52, Ppp1ca, Mrpl9, Fndc5, Pgk1, Ehd1, Cd36, Pex19, Micos13, Slc44a3, Tmem147, Fggy, Chrna4, Ndufs7, Slc23a1, Usp50,
Sft2d1, Carhsp1, Atp6v0b, Kmo, Ndufs2, Ubac1, Lhpp, Mcrip1, Sall4, Itga5, Smpd2, Trappc6a, Rdh9, Scpep1, Dnah5, Rassf4, Glyctk, Ftcd, Dhrs7b, Aldh1a7, Fgfrl1, Dhrs7, Rps18, Creb3l3, Crb3,
Pcsk4, Sigirr, Adam11, Wdr91, Dact2, Nadsyn1, Lgals1, Tstd1, Lcn2, Galk1, Rdh13, Coq6, H2ac18, Slc37a1, Pctp, Nop10, Asgr2, Cptp, Slc35h1, Gas2, Oplah, Apoc2l, Fau, Mrps26, Rpl27-ps3,
Tor1a, Sybu, Steap2, Rpl3, Ca2, Esrra, Rps19, Rhou, Smpd1, Cntnap1, Slco1a4, Pemt, Slc35b2, Nme2, Mrpl20, Limd2, Abhd2, Slc41a3, Ppp1r3c, Tmem208, Tuba4a, Acss3, Adamts7, Pebp1, Fbxo36,
Dph1, Rplp1, Glrx5, Mif, Rps14, Smim7, Hmgxb3, Anxa6, Timm9, Gm10273, Hopx, Pbld2, Fam169b, Mrap, Slc25a12, D130043K22Rik, Ndufs5, Rpl22l1, Cox7b, Abca3, Traf4, Aldoa, Cox8a, Tmem9, Chst13

Down-regulated or lower (249):
Paip2b, Gm2a, Prxl2a, Stambp, Zmat1, Setd1b, R3hdm2, Gm17132, Serpina6, P2ry4, Pcbp2, Uso1, Gstm6, Nek1, Cys1, Mup7, Irf2bpl, Ivd, Slc67a1, Cyp2c70, CH25-588N10.2, Prkar2a, Tmie, Isoc2a, Mycl,
Bckdhb, Bdnf, Irf5, Arl3, Serpina1d, Hs3st3b1, Xirp1, Epb41l5, Pabpc1, Smarcc2, Inf2, Brd4, Ces5a, Hnrnpd, Usf3, Mpv17l, Gm16867, Gsk3b, Macrod1, GM21897, Akap17b, RP23-316L10.2, Otc, Scaper, Rnf38,
Igfbp5, Dsc2, GM10720, Leap2, Ttc38, Luc7l2, Gstm7, Mccc2, Zfp36l2, Grm8, Mnt, Igfbp2, Hsd17b10, Sfxn5, Zfp367, Tdo2, Sos1, Mbnl1, Cfhr1, Cyp4a31, Acaca, Dlg3, Suox, Crebl2, Ubqln2,
Kcnk10, Peg3, Tshz2, Hcn3, Rgs16, Cd33, mt-Nd4, Btg2, Tpd52l1, Usp29, Traf5, mt-Nd5, Zfp275, Gstz1, Dbt, Zfp141, Adam9, Gsdme, Adgrf1, Mup14, Gnat1, Ptpn12, Pfkfb1, Fcho2, Mup19,
Irf2, Bet1, RP23-145I16.3, Gprin3, Prrc1, Mccc1, Acy1, CAAA01180111.1, Aadac, Ppa1, Gstk1, Abat, Pklr, Nox4, Etl4, Gm16147, Apol9b, Ikzf5, Slc25a34, Slc10a2, Mims2, Apol9a, Gm28438, BC021891, Dpy19l3,
Als2cl, Ppp4r4, Sec22c, Mup11, Vmn2r55, Sacs, Tmem254, Rnf11, Prg4, Tob1, Tab2, Pnisr, Lgalsl, Tmem123, Osbpl8, Hmgn5, Ranbp10, Gm9174, Atxn2, Ggt6, Slc1a4, Kat6b, Xiap, Mup1, Zmiz1,
Csrnp1, Spred2, Shroom1, Mfsd6, Pcca, Azgp1, Rbpms2, Kcnc3, Epop, Fancl, Nfix, Reep6, Chmp1b2, Cyp4a10, Ces1b, Adora1, Asah2, Spcs3, Dpp6, Lars2, Apex2, Gpr31b, Cyp4a32, Zfp938, Slfn9,
Nhsl1, 4930523C07Rik, Dhtkd1, Asic5, Mblac2, Nfic, Gsta4, Me1, Pcmtd1, Slc38a3, Ogfrl1, Fah, Gapdhrt, 6820431F20Rik, Mup10, Pfkfb3, Papss2, Pole, 2010315B03Rik, Zfp125, Adhfe1, Klf15, Jup, Cyp4a12b, Sox9,
Tram2, Aldh7a1, Tkfc, Gm6710, Zfp36l1, Hpd, Vma21, Jph1, Ifi203, Qser1, Rprd1a, Slco1a1, Mmut, Cyp2c40, Gpr155, Hspb1, Lzts3, Ppm1k, Aldh6a1, Klf10, Tfdp2, Tro, Prodh, Sucnr1, Pdcd4,
Cbfb, Lin52, Hddc3, Cisd2, Arl13b, Cldn1, Steap3, Sardh, Avpr1a, Rbl2, Aadat, mt-Nd2, Prss50, 5730480H06Rik, Slc43a1, Khdrbs3, Gm10644, Scara5, Gm14434, Acadsb, Slc13a2, Psip1, Gchfr, Sfxn2
